Organism: Homo sapiens
Source: Harmonizome dataset CM4AI KOLF21J CRISPRi Gene Perturbation Atlas
Set type: gene perturbation
Association: gene-gene perturbation associations by differential expression of gene A following perturbation of gene B
Measurement: gene expression by RNA-seq

Increased expression (253):
CACNB3 CYP3A7 AMIGO1 CYP2C8 TBX6 RNF222 BEST3 COL17A1 NGEF TMEM196 SPTBN5 GP1BA CLCN1 TNFSF4 GRM2 CHTF8 GJB1 LURAP1L TMPRSS11E DNAI1 PRB2 ASB2 TTLL9 CXCL13 CRACDL
ACP7 H3-7 VWF PRPH RSPH6A OR2AG1 TMEM171 ADGRE3 LOC124906010 KCNJ9 PDE6A SLC15A5 CACNA1F DUSP15 CXorf65 GCDH HEATR9 ADRB2 GLUD2 HYAL4 SERPINA10 LAMC3 SPDYE4 LECT2 SLC16A8
ABCG5 BSX BHLHE40 SPMIP9 PCDH9 GNAT2 LCN12 RGPD1 KHDC3L CRH ZC3H11C HAS1 FAM90A1 NUGGC FCRL5 NOTCH2NLB SLC23A3 DUSP13B HCRTR2 C12orf71 RFPL3 SPATS1 TRPV6 SLC9A2 SDR16C5
OTUD4 SYT15 MROH5 DLK1 FOXD4L5 MGAT4D RBM44 CELA2A C4orf50 CSAG3 TMPRSS7 FMOD FOXC2 FMO1 MYL10 LOC124901872 GPR37L1 KHDC1L PRDM6 ZFP3 C1QTNF9 PNLIPRP2 CD300LG TMEM229A LIPK
CD300E PRB1 USH1G SRL RHEX ABCC9 DUSP29 TAMALIN ESR1 REC114 GNGT2 SCRT2 PET100 SP140 CKM GOLGA6L4 IRF8 CTXND1 FITM2 HOGA1 KLF1 SLC32A1 PCMT1 CLEC4C ENTPD3
C2CD4D LMOD3 KCNN4 GRIN3B BTNL8 HSD17B13 ZNF541 SHISA8 NUTM2B MC5R PRR15L ANKRD62 GAL3ST2 KCNK9 OPRK1 LCNL1 EXTL1 ANKS4B MLIP SH2D1A PFN4 TYR KLHDC1 ACSS1 ZNF831
NPM2 BTG4 CCDC177 UPK1A TMPPE LYPD5 LHX9 KLK5 KLK4 HK3 CTXN2 ARL13A GLRB NT5DC4 FCRLB CTSW SLC38A8 TRHR MROH6 NFE2 IFI27 VPREB3 IRX3 CD226 SCIN
DKK2 KIF12 IL17C OXER1 OR51I2 NRSN1 ACRBP CRIP1 BRICD5 VSX1 GRIN2C TRPC5OS SP6 HMX2 C2orf78 MMP10 ABCA4 RAMP3 MMP12 PYGM ITPKB ALLC APOL3 BCAS1 THEM6
CERCAM GLT6D1 BPIFC POTEJ SF3B4 GNPTAB NEDD9 SHISAL2A VMAC PP2D1 PEX11G KIF5A TMEM79 KIAA1143 TTK EXOSC8 SMARCD1 H3C8 YIPF5 ZDHHC6 NR4A1 CENPX LSM5 TXNRD2 EYA3
PCM1 JTB ATP13A4 B4GALNT4 RPS27L FSD1L CCDC38 NHLH2 KIFC3 CCDC157 MTUS1 NUP54 ATXN2 GALNT12 ZNF354B PTPN9 STMP1 PRAG1 SMIM24 DMAC2 NEO1 RAB39A RPS15 DCPH1 UCP2
EEF1E1 RPS12 PHTF2

Decreased expression (135):
NKAIN4, CD163L1, ZC3H12A, TMEM59L, CYP7B1, FAM43A, SLC16A14, SACK1A, NR4A2, ADM5, SDC4, ZNF491, CFAP221, ANXA9, ZNF319, SYBU, MMP28, SFXN3, MFAP5, C19orf38, C11orf86, FOXB1, KCNE5, GABBR2, MBLAC1,
SEC24D, S100A2, LGR5, TMEM200C, ACTA1, ABCA10, LIMS2, CSF1, SLC5A9, SCT, KCND1, GIPR, IQUB, PSPN, PNMA8B, SCNN1B, TMSB15C, CIMIP4, KCTD18, SERPINB8, NPIPB7, PIWIL2, NTSR1, ULBP3, SUMO4,
CDC42EP5, MFSD6L, C8orf58, APBA1, RSPH14, BBS12, WDR89, ENC1, TIAM2, CATSPERG, ADGRG2, ESS2, MEDAG, SLC25A18, RNF32, CAMK2D, H4C8, PLXNA1, CSRNP2, ITPRID1, TNNT2, LDB2, SIAH2, RUFY3, WDR74,
WDR33, ZNF45, ZNF516, S1PR3, VPS45, FKBP2, SMC6, CACTIN, CTNNA1, BTN3A1, AGMAT, AGBL5, CIRSR, SOX13, NEURL2, KRABD3, C5, RGS14, SLC1A2, GNG10, PBXIP1, BAZ1B, TCP11L1, PTPRT, MANBA,
PLCXD2, GPR137C, SLC60A2, ABCB10, NFYC, GKAP1, THAP5, IGF1, SUSD6, RTN4R, MAD2L2, TIRAP, GABARAPL2, MXD1, PRCP, TNKS2, MARCHF3, ATF7, EAPP, KIF13A, PAQR4, LRIG1, TMTC3, TMED5, TSNAX,
ALDH9A1, LIN9, SLC35E1, BCDIN3D, DGLUCY, ELOF1, DCTD, ZDHHC22, RASSF1, POLDIP2

Set: MARCHF9
membrane associated ring-CH-type finger 9 (NCBI Entrez Gene Database, 92979)
